Organism: Rattus norvegicus
Source: Enrichr library DrugMatrix
Set type: genes differentially expressed in rat or human cells and tissues after a compound
Resource: https://ntp.niehs.nih.gov/drugmatrix/

Up-regulated or higher (310):
Klf15 UGT1A6 Slc22a18 Pxmp4 Mfsd2a Lactb2 Sdf2l1 Nit1 Exosc5 Psmc4 Ugt2b15 Acaa1b Enpp2 Man2c1 Bckdhb Mpp1 Ivd Wdr83os Slc10a1 Sdhb Psme2 Tst Txndc15 Cyp51 Pts
Cpt1a Bsg Hadh C5h1orf50 Mrpl30 Sc5d Minpp1 Golga7 Cmpk1 Hrg Zfp189 Decr1 Pitpnb Selenbp1 C9h2orf69 Atp5f1a Hsd3b7 Gstt3 Tsc22d1 Mgat4b Gstm1 Atp5mc1 Cela1 Gamt Lgals8
Cox7a2l Arg1 Naxd Fgb Pdcd6 Fahd2a Gclm Gpat4 Mvd Fbp1 Sephs2 Psmd13 Srsf5 Fam120a Fabp7 Nudt16 Cmc1 Nme1 Lyve1 Rab17 Prdx1 Klkb1 Dcxr Pgrmc1 Creg1
Cyp8b1 Ugdh Pnpla2 Lamp1 Nop53 Slc27a2 C18h18orf32 Cstb Mcee Psmb7 Plpp3 Cpq Acadl Amfr Slc38a2 Acox2 Psmb3 Cldn3 Tmt1a Isca2 Lamp2 Cp Tmem205 Retreg1 Acat1
Azgp1 Prph Dnase1l3 Commd5 Abat Mgst1 Mpc1 Eef2 Hadhb Nudt4 Gars1 Mrps33 Eef1b2 Ak3 Apoa5 Ephx1 Acads Gys2 Churc1 C5l1 Bola1 Rps11 Mrps35 Me1 Ces1e
Serpina3m Dynll2 Apoe Serpina3c Ndufa10l1 Retsat Anapc2 Cyp3a23-3a1 Slc22a1 Lmbrd1 Rpl10a Tsku Sod1 C3 LOC302085 Rdh16 Gsta2 Tmem150a Alb Map2k5 Cyp1a2 Cdv3l1 Serping1 Ahcy LOC679725
Mrpl27 Mvk Abcc6 Ddc Nubp1 Bri3 Hmgcr Hsd17b10 Gc Anapc11 Cyp7a1 Ccs Dhrs3 Rps8 Cox7b Wbp1l Tmem256 Pacc1 Cmbl Isyna1 Chchd3 Stmp1 Cyb5a Tpt1 Psmd3
HSD3B Akr7a3 Uox Ca3 Hikeshi Cavin3 Selenop Sparc Ciao2a Apoa2 Psmd4 Msmo1 Pigr Ugp2 Ube2l6 Fabp1 Spag9 Rpsa Atp5mc3 Cnppd1 Pold4 Enc1 Vmp1 Suclg1 Zfp354a
Echs1 RGD1309362 Tmem14c Acaa2 Upb1 Guk1 Serpind1 Hibadh Itih3 Cmtr1 Pah Tbca RGD1561181 Tbce Nop9 Comtd1 Vkorc1 Stbd1 Rps15 Puf60 Pccb Gspt1 Cops6 Dus1l Psmc1
Nsdhl Il6r Sephs1 Ip6k1 Cfi Gsr Lypla1 Psmd5 Samm50 Msrb1 Ppcs Lss Csad Cd302 Cops9 Eif4e2 Psme4 Ak2 Napa Ndufb8 Hoga1 Polg2 Rnf130 Fgf2 Depp1
Mrps23 Pef1 Cyp2c6 RGD1564906 Eif5b-ps1 Fbxo9 Akr1a1 RGD1565157 Mrpl14 Nploc4 Atp6v0b Pck1 Hspb8 Pkdcc Pon1 Pbld1 Ang Etf1 As3mt Acsl1 Nr0b2 Bnip3l Rnaset2 Mrpl32 Taldo1
Cpn1 Emc3 Rpl32 Slc37a4 Fads2 Stau1 Cyp3a18 Cops4 Herpud1 Psma4 Rpl10 Mgat2 Mrpl9 Dnajc3 Rida Ces1c Acadvl Furin C9 Aox1 Fads1 Esd Fth1 Rcl1 Ttn
Nr1h3 Abcb11 Gch1 Isca1 Abcc2 Col18a1 Lcat Hspa8 Usp5 Tor1a

Down-regulated or lower (290):
A2m, Aadac, Abca8a, Abcb6, Abtb2, Acad8, Acadm, Acly, Adamts1, Adh1c, Adora3, Adtrp, Akap4, Akr1c14, Akr1d1, Aldh3a2, Aldh6a1, Ankrd13c, Anp32e, Apcs, Apoc1, Arf4, Arhgef19, Asgr1, Aspg,
Atp5f1d, Atp5mc2, Atp5pb, Atp6ap2, Avpr1a, Banf1, Bcap31, Bkgd, Bzw1, C13h1orf115, C1qa, C1qbp, C1qc, C2, C4bpa, C4bpb, C5h1orf210, Canx, Capn15, Carhsp1, Cbs, Ccdc126, Ccl6, Cd1d1, Cd63,
Cd74, Cdc42, Cdc50a, Cdh1, Ceacam1, Cept1, Cfl1, Chst10, Cib1, Clec4f, Clns1a, Clp1, Clpx, Clu, Coa5, Comt, Cpb2, Creld2, Crot, Crym, Cth, Cxcl12, Cxxc5, Cyp2c11, Cyp2c22,
Cyp2e1, Cyp2f4, Dab2ip, Dapk1, Dgat2, Dhtkd1, Dpys, Dram2, Dstn, Dusp11, Dusp7, Eif4a1, Enpep, Ephx2, Ergic1, Erlin1, Ethe1, Faap24, Fasn, Fcna, Fgf9, Fkbp1a, Flna, Fndc3a, Ftcd,
G0s2, G6pc1, Gbe1, Gchfr, Gda, Gdi2, Ghdc, Gk, Glod5, Glul, Gnmt, Grhpr, Gsta3, Haao, Hacd2, Hal, Hao2, Havcr1, Hmga2, Hmgn1, Hnrnpk, Hnrnpm, Hp, Hprt1, Hsd17b2,
Hsd17b6, Hspa5, Hspe1, Ibsp, Icam1, Id2, Id3, Inhbe, Inmt, Itih4, Itm2c, Itpa, Kank1, Kcna2, Kdelr2, Pnp, Kmo, Kynu, Lage3, Ldha, Ldhal1, Lman1, LOC100125365, LOC120101643, LOC120102456,
Lrp11, Mag, Mal2, Manf, Maob, Marchf6, Mbl1, Mdh2, Mmp2, Mogs, Mpnd, Mrpl15, Mrps5, Mrps7, Mst1, Mtarc1, Mtarc2, Ncln, Ndufa5, Ndufb11, Ndufs7, Nedd8, Nfe2l2, Nipsnap1, Nlgn2,
Nme2, Nnt, Nptxr, Nr1h4, Nrep, Oaf, Osgin1, P4hb, Papss1, Pdia4, Pecr, Perp, Pfdn1, Phb2, Phlda3, Pklr, Plbd2, Pnrc1, Popdc2, Ppif, Ppp1r3c, Prdx4, Proc, Prodh1, Prodh2,
Prpsap2, Psma6, Psmb9, Psme1, Pxmp2, R3hdm2, Rab38, Rab5if, Rai14, Rcbtb2, Rnase4, Rnasek, Rnf128, Rnf19a, Rnf5, Rpl6, Rps19, Rps20, Rps3a, Rps6, RT1-Da, S100a16, S100b, Scn4a, Sec11a,
Serbp1, Serpina10, Serpina11, Serpina3n, Serpini2, Shfl, Shmt2, Slc25a25, Slc25a30, Slc34a2, Slc6a13, Slco1a1, Smad5, Smim14, Smpd1, Snrpel1, Snx3, Sod2, Sparcl1, Spcs3, Spp2, Sqor, Srd5a1, Ssr2, Ssr3,
Stac3, Stt3b, Sub1, Sult1a1, Sult1e1, Sult2a1, Tacr1, Tagln2, Tarbp2, Tcp1, Tent2, Thada, Timm23, Timm8a1, Tmed10, Tmed7, Tmem176a, Tnfrsf9, Tram1, Trappc13, Tspan12, Ttc13, Tubb4b, Txn1, Txnip,
Tyrobp, Uba2, Ubl3, Uqcrh, Urod, Usp3, Vdac2, Vegfa, Vps51, Vtn, Yipf1, Zfand6, Zfp36l1, Zfp598, Zfyve21

Set: NN'-Diphenyl-P-Phenylenediamine-1000 mg/kg in CMC-Rat-Liver-1d
